Silenced gene: CRMP1
Species: Homo sapiens
Database: CM4AI KOLF21J CRISPRi Gene Perturbation Atlas, Harmonizome

Up-regulated genes (202):
ACOX2 ACTL8 ACTRT1 ADRA1B AGAP2 AGO3 AHDC1 AJM1 AK4 ALPG AMIGO2 ANXA5 APOA2 APOH ARL14EPL ATP1A2 ATR BAAT BRCA1 C2CD4A C3AR1 C7orf33 C8orf74 CABP5 CAPN9
CARD9 CASC3 CBLN2 CCDC171 CCDC85A CCL17 CD53 CD79A CHI3L2 CHRM1 CIMIP2B CIMIP7 CLDN22 CPA2 CRIP1 CRYGB CSF3R CSNK1E CUL4B CYP27B1 DEFB124 DGKA DHRS9 DMRT1 DOK7
DQX1 DSG1 EFCAB3 EIF4A2 ENTREP3 ERICH4 ERVV-1 ETFA F2RL2 F2RL3 FCHO2 FGD2 GAB3 GADL1 GALNT15 GARIN1A GARIN5B GDI1 GIGYF2 GPR137B GPRC6A GPT GRAP2 GRK1 GSTA2
H4C11 HCRTR2 HESX1 IER5L IFNL4 IHO1 IL12A IL5RA INHBC IPO13 IRX5 ISL2 ITGA8 ITIH3 JUNB KLHL35 KLHL41 LGALS4 LHFPL3 LIMS3 LMOD2 LOC124900192 LORICRIN LRRC61 LRRC71
LURAP1L MAB21L4 MAGEB3 MAOB MAPKAPK2 MCHR1 MCRS1 MDFIC2 MED7 MEI1 MFAP5 MLN MPIG6B MSLN MST1R MUC5B NAA80 NOTCH2NLB NR5A1 NUAK2 OLIG2 OR2AG1 OR2L3 OR4D2 OR4D9
OR51G2 OR52E8 OR52H1 OR56A4 OTC PAGE2B PCP4L1 PDZRN3 PF4V1 PHF24 PIWIL1 PKHD1L1 PLXNA2 POLR1G POLRMT PRICKLE4 PRRC2C PSG11 PTGIR PTPRC RAB3GAP2 RAB7B RNF17 RSPH6A S100A14
SAA1 SCML4 SCNN1G SELP SERF1A SH3YL1 SIGLEC9 SLAMF1 SLC22A16 SLC30A2 SLC6A1 SLC6A18 SLC7A9 SLCO2B1 SNAPIN SNX15 SNX20 SOHLH1 SPAM1 SPI1 SPINK6 STARD6 SYCP2 TACSTD2 TAS1R2
TEFM TENT4A TGM1 TGM4 THEMIS THSD8 TMA7B TMEM119 TMOD4 TMPRSS12 TNFAIP3 TNFSF10 TPTE TUBA3D UBA1 UBL5 UBR7 UCP1 UTS2B VCAM1 VWA5A WFDC10A ZDHHC20 ZNF492 ZNF586
ZNF648 ZSWIM2
